Set: BRD-K50829918
Species: Homo sapiens
Database: Harmonizome dataset LINCS L1000 CMAP Chemical Perturbation Consensus Signatures
Set type: small molecule perturbation
Association: gene-small molecule associations by differential expression of gene following small molecule perturbation
Measurement: gene expression by L1000 assay

Increased expression (185):
TARS1, PRKDC, HSPA4, CDK2, TMED10, IARS1, CTNNAL1, KPNB1, NPM1, TJP1, CANX, FAM120A, ZNF7, XPO7, IQGAP1, ANXA5, MIEF1, UBR5, TCP1, ARHGAP32, CERS2, ETFA, MIA, ME2, SLC7A1,
FAS, MERTK, FHOD3, PLP1, ID2, METTL3, ZFR, ADCY6, SRSF1, EIF5, TCERG1, L3MBTL1, MAPK8, ASAP1, ADNP, SCEL, AZIN1, YBX3, EIF2S2, AGO2, GJC1, ASH1L, PIEZO2, NUDT13, ZC3H7A,
CD80, ADCY7, TCEA1, PCNX1, CSTB, HDGFL3, SPG21, SLC16A1, HUWE1, LRRC1, FNDC3A, PDE8A, USP6NL, ZNF215, ZNF208, SCD, RPL21, GRP, STT3A, PTAFR, TMOD3, PRDX3, GLUD2, GNL3, CLIC4,
LARP1, USP34, MATR3, CAPRIN1, DONSON, DDX46, HNRNPF, RAB9A, ZNF207, TDRD3, E2F5, PAICS, DCTD, UBXN4, WNK1, NKTR, CTNNA1, SSBP1, DAPK1, MYC, YWHAQ, SNX27, SRSF10, ANKRD17, AP1S2,
KIF14, HIVEP1, CNIH3, PATJ, EEF1B2, NAA35, SDHB, ATM, MBD2, FLNB, RPL10, ELP1, RPL12, ECPAS, DDX3X, UBXN2B, DOCK2, TRAM1, SEC23IP, CCT8, ACLY, PIGP, MOXD1, NT5DC3, RNPEP,
WDR55, ROCK1, SAP30L-AS1, OR12D2, MAP3K9, UBE2E3, NT5C3A, SQLE, ZNF227, ATRX, AP3B1, METAP2, VAPB, REPS1, ALAD, PIAS3, ERN2, TRIM22, PTPN3, IVNS1ABP, ZNF239, PCNT, SNX5, FDX1, NCBP1,
SRP72, CCNG1, KTN1, EIF2S3, PDZD8, NUP205, PPP4R3A, ARID5B, ATAD2, LHX2, PTBP3, TXN, CDKN1A, CEP170B, CNPY2, PDCD6IP, CBL, RREB1, C1orf116, FZD3, NOL8, HLA-DPA1, RPS2, HSPA9, UIMC1,
BTF3, TJP2, ABTB2, CATSPERB, RNF14, HSPE1, GTF2H2B, KDM3B, PARP4, IVD

Decreased expression (162):
PKIG, PARL, FAM131A, POLR2H, STX8, GTF2E2, SF3A3, ATG101, RALY, LHPP, MMP1, SNX6, DIABLO, CXCL6, FBXL15, TBX2, CLDN5, SCGN, CA11, EIF2B5, SNX4, MAP3K7, ABHD10, LAMC3, TRAPPC3,
SLC25A11, CARD9, VPS33A, MT1F, RGS3, JUP, CD247, IGSF6, TNFRSF25, ADGRG3, NNAT, FAM3A, H1-10, IL24, VSIG10, ABHD17A, CEACAM21, TOR3A, HMCES, CLEC10A, MXRA7, CHMP1A, WRAP53, CBFA2T3, BIN1,
DGKZ, SLC10A3, S100A13, ABHD14A, GSK3B, GRAMD4, SPSB3, IL6, TUBA1A, CCDC81, FOLR3, MYG1, TSSC4, ERLIN2, ABCA7, SLC4A1AP, GPKOW, CEP104, PGAP3, ARL6IP4, PDZD7, CD72, SCAND1, AKR7A2, STUB1,
PIGQ, CDK10, RFC4, C1orf54, MMP9, EXOC3, LZTFL1, MT1G, GNAZ, LEPROTL1, CUL9, NSG2, AHDC1, WDR13, S1PR4, BBS9, UBA7, VPREB1, PFDN5, PTPRCAP, SIX2, TPD52L2, PRDM16, ASB6, PCDH12,
KIF17, PARK7, CSF3, PSMD9, RTN1, NDRG3, THYN1, TRAPPC4, CST7, TNNT3, ARPC4, TTI2, EDC4, ADCYAP1, EGLN2, VDAC3, ST18, IL1B, SPTB, PLEKHF1, LCN2, REG1B, GYG1, HAS1, ZBTB17,
RASIP1, BABAM1, VIPAS39, HCRTR2, CHEK2, PRR5, CERK, MAN1B1, CRABP1, PPIE, RNF187, MMP3, RYBP, CXCL1, CLEC3B, FAM204A, DNTTIP2, ZNF148, CXCL2, NELFB, PTGDS, ATP6V0A1, CLCN4, CADM3, PIP5K1C,
MT1E, APEX2, NUCB1, SYP, RASGRP2, RPH3A, SENP5, ATPAF2, IRF3, SCN1B, VNN1, TMEM41B
